# EMF-sumo1-11

Organism: Homo sapiens
Source: Enrichr library LINCS L1000 Chem Pert Consensus Sigs
Set type: genes differentially expressed after treatment with a drug or compound
Resource: https://maayanlab.cloud/sigcom-lincs/#/Download

Up-regulated or higher (245):
ABCB6 ABHD3 ABHD4 ADAM12 ADCY7 ADM ADRM1 AKR1B10 AKR1C1 AKR1C2 ALDH3A1 ANKRD12 ANXA1 ANXA5 ARAP2 ARC ARHGEF2 ARL4A ASNS ATF3 ATF4 AVPI1 AXL BAG3 BCL2L13
BLVRB C1QB CACYBP CADM1 CAPN2 CASP4 CBR3 CBS CCN2 CD163 CD36 CD55 CDKN1A CEACAM7 CEBPG CEMIP CHAC1 CHIC2 CHMP4A CHORDC1 CLIC1 CLU COBL COL2A1 COL6A2
COQ10B COTL1 CPT1A CRYAB CSRP1 CTH CTSL CXCL8 CYP1A1 DDIT3 DDIT4 DLC1 DNAJB1 DNAJB2 DNAJB4 DOCK10 DUSP1 DUSP2 DUSP5 EDN1 EGLN3 EGR1 EGR3 EIF5 EPHA2
ERBIN FABP5 FCGR3B FGF2 FHL2 FOS FOSB FOSL1 FOSL2 FOXD1 FTH1 G0S2 GABPB1 GADD45A GADD45B GAREM1 GBE1 GCLC GCLM GDF15 GEM GLRX2 GPRC5A GSR GULP1
HBB HBD HBEGF HERPUD1 HIRA HLA-DQA1 HMOX1 HSPA1A HSPA6 HSPA8 HSPA9 HSPB8 HSPD1 HSPE1 HSPH1 HTATIP2 ID1 IER5 IFRD1 IL10RA IL6 IL6R INHBE ITCH JMJD6
JUN JUNB KCTD5 KCTD9 KEAP1 KLF2 KLF4 KLF6 LIF LYPD1 MAFB MAFF MAFG MAP1LC3B MAP4K4 MCM5 MLLT11 MRPL18 MS4A6A MSLN MSX1 MT1F MT1H MT1HL1 MT1M
MT1X MTMR2 MUC5B MYC NAMPT NID1 NQO1 NQO2 NR4A1 NR4A2 ODC1 OPN3 OSGIN1 P4HA2 PDGFA PFDN4 PHLDA1 PHLDA2 PIR PLAUR PLBD1 PLIN2 PLK2 PMAIP1 POPDC3
PPIF PPP1R15A PSMD14 PTP4A1 PTPN2 PTS PTX3 PYCR1 RAB20 RAP2B RCAN1 RHOB RND3 RPP40 S100A10 S100B S100P SATB2 SENP6 SERPINH1 SERTAD2 SFN SIK1 SLC20A1 SLC22A4
SLC2A1 SLC30A1 SLC3A2 SLC48A1 SLC7A1 SLC7A11 SLCO4A1 SMAGP SMOX SMURF2 SMYD2 SOCS3 SOWAHC SPHK1 SPR SPRR3 SPRY2 SRGN STC2 STEAP3 STX18 STYXL1 TALDO1 TCTA TDP2
TGFBI TGIF1 THBD TMEM268 TNFRSF12A TPD52L2 TRIB1 TRIB3 TSC22D2 TUBB2A TXN TXNL4B TXNRD1 UCHL1 UFD1 UFM1 UGDH UPP1 YAP1 ZFP36

Down-regulated or lower (248):
ACSF2 ACTG2 ADAMDEC1 ADD3 ADO AGRN AICDA AKR1A1 ALCAM ALOX5 ANKRD46 ANOS1 AP2M1 APMAP ARHGDIB ARHGEF3 ARL6IP5 ARMCX1 ARMCX2 ASCL1 ATP1A1 B4GAT1 BCL11B BHLHE41 BIRC5
BMI1 BUB1 C2CD5 C3 C7 CA12 CALD1 CALR CAMK2N1 CAND1 CAPZB CCNA2 CCNB2 CCNF CCNG1 CDC25B CDH1 CHCHD7 CHRDL1 CILP CLCA2 COL15A1 COL4A3 COL4A5 COL4A6
CRABP2 CST6 CTSH CXADR CXCL14 CYP26B1 DAG1 DAPK1 DCPH1 DEPTOR DES DHCR24 DHRS1 DIPK1A DKK2 DLGAP5 DLK1 DMXL2 DTX4 EFR3A EHD3 EHF EIF4B EML4 EPHA4
ERBB3 ESR1 F2R FAP FARP1 FBL FBLN1 FBN2 FNBP1 FTO FUBP1 GAS1 GDE1 GJA1 GPC3 GPC4 GPD1L GPRC5B GPSM2 GTF2I GUCY1A1 HOPX HOXA5 HPGD HSD17B11
IDI1 IFI44 IFI44L IFIT1 IGF1 IL1RAP IL33 IMPDH2 INPP5A IRS1 ISG15 ISL1 ITGAV JUP KHDC4 KIF20A KIF2C KLHDC2 KLHDC3 KLK11 KLK7 KPNA2 KRT14 KRT15 KRT23
KRT7 LAPTM4B LDHB LGALS3BP LGR4 LMO3 LRIG1 LRRN3 LTA4H LTBP1 LTF LUC7L3 LUM MAD2L1 MAGED1 MARCKS MEIS1 MFAP4 MKNK1 MLEC MMP9 MREG MRTFB MS4A1 MSL1
MSMO1 MSRB2 MTUS1 MXRA5 MYBPC1 NAV2 NFIB NISCH NPY NR2F1 PAPSS1 PBX1 PCGF2 PCYOX1L PDCD4 PDE1A PDZRN3 PEBP1 PEG10 PIK3R1 PIP PIP4K2B PLK1 PLN PNMA8A
PON3 POSTN PPP1CC PRSS12 PSIP1 PTGIS PTTG1 RAB5C RARRES1 RASSF2 RECK RERE RFTN1 RFX5 RGS13 RSRP1 SALL2 SCGB1D2 SCNN1A SCUBE2 SEPHS1 SFRP1 SH3BGRL SLC1A1 SLC35E2B
SLC9A6 SMARCA1 SORL1 SOX4 SPINT2 SRSF1 SRSF5 ST3GAL5 SULT1C2 SUN1 SVIL SYPL1 TACSTD2 TARDBP TFF1 TFPI2 TGFBR3 TIMM9 TJP3 TKTL1 TLR4 TM4SF4 TM7SF2 TMEM164 TMT1A
TNC TNFSF10 TNIK TOP2A TOX TOX3 TPCN1 TPM2 TSPYL5 TUBA1A TXNIP TYRP1 UGT2B28 UNC13B VNN1 VSNL1 VTCN1 WASF1 WFDC2 ZDHHC11 ZDHHC6 ZNF185 ZNF395
